# trichostatin A-3868

Organism: Homo sapiens
Source: Harmonizome dataset CMAP Signatures of Differentially Expressed Genes for Small Molecules
Set type: small molecule perturbation
Association: gene-small molecule associations by differential expression of gene following small molecule perturbation
Measurement: gene expression by microarray

Increased expression (98):
- ACSBG1 (acyl-CoA synthetase bubblegum family member 1)
- ADD3 (adducin 3)
- ADM (adrenomedullin)
- AHNAK2 (AHNAK nucleoprotein 2)
- ALDOC (aldolase, fructose-bisphosphate C)
- ANGPTL4 (angiopoietin like 4)
- ARMCX2 (armadillo repeat containing X-linked 2)
- BAIAP3 (BAI1 associated protein 3)
- BIRC3 (baculoviral IAP repeat containing 3)
- CA5B (carbonic anhydrase 5B)
- CCNA1 (cyclin A1)
- CDH15 (cadherin 15)
- CDKN2D (cyclin dependent kinase inhibitor 2D)
- CEP112 (centrosomal protein 112)
- CLGN (calmegin)
- CORO1A (coronin 1A)
- CSRP2 (cysteine and glycine rich protein 2)
- CXADR (CXADR cell adhesion molecule)
- CYLD (CYLD lysine 63 deubiquitinase)
- CYP46A1 (cytochrome P450 family 46 subfamily A member 1)
- CYRIA (CYFIP related Rac1 interactor A)
- DHRS2 (dehydrogenase/reductase 2)
- DIXDC1 (DIX domain containing 1)
- DNAI7 (dynein axonemal intermediate chain 7)
- DNAJB4 (DnaJ heat shock protein family (Hsp40) member B4)
- DNAJC12 (DnaJ heat shock protein family (Hsp40) member C12)
- DPYSL4 (dihydropyrimidinase like 4)
- DYRK3 (dual specificity tyrosine phosphorylation regulated kinase 3)
- EFNB3 (ephrin B3)
- FAM13A (family with sequence similarity 13 member A)
- FSCN1 (fascin actin-bundling protein 1)
- FYN (FYN proto-oncogene, Src family tyrosine kinase)
- GABARAPL1 (GABA type A receptor associated protein like 1)
- GEM (GTP binding protein overexpressed in skeletal muscle)
- GLDC (glycine decarboxylase)
- GLRX (glutaredoxin)
- GRK5 (G protein-coupled receptor kinase 5)
- HBEGF (heparin binding EGF like growth factor)
- HEY1 (hes related family bHLH transcription factor with YRPW motif 1)
- HOXA1 (homeobox A1)
- HSPA2 (heat shock protein family A (Hsp70) member 2)
- IFIT1 (interferon induced protein with tetratricopeptide repeats 1)
- IL21R (interleukin 21 receptor)
- ITM2C (integral membrane protein 2C)
- KIF5C (kinesin family member 5C)
- LSS (lanosterol synthase)
- MAP1B (microtubule associated protein 1B)
- MAPRE2 (microtubule associated protein RP/EB family member 2)
- MAPRE3 (microtubule associated protein RP/EB family member 3)
- MCOLN1 (mucolipin TRP cation channel 1)
- MMD (monocyte to macrophage differentiation associated)
- NAP1L3 (nucleosome assembly protein 1 like 3)
- NEAT1 (nuclear paraspeckle assembly transcript 1)
- NEK1 (NIMA related kinase 1)
- NES (nestin)
- NIPAL3 (NIPA like domain containing 3)
- NME5 (NME/NM23 family member 5)
- NXN (nucleoredoxin)
- OASL (2'-5'-oligoadenylate synthetase like)
- PADI3 (peptidyl arginine deiminase 3)
- PAIP2B (poly(A) binding protein interacting protein 2B)
- PIK3CD (phosphatidylinositol-4,5-bisphosphate 3-kinase catalytic subunit delta)
- PRPH (peripherin)
- PSMB9 (proteasome 20S subunit beta 9)
- RAI2 (retinoic acid induced 2)
- RGL1 (ral guanine nucleotide dissociation stimulator like 1)
- RGS2 (regulator of G protein signaling 2)
- RNASE4 (ribonuclease A family member 4)
- RND1 (Rho family GTPase 1)
- RPL3L (ribosomal protein L3 like)
- RTN2 (reticulon 2)
- RUNDC3B (RUN domain containing 3B)
- SAT1 (spermidine/spermine N1-acetyltransferase 1)
- SELENOP (selenoprotein P)
- SERPINB5 (serpin family B member 5)
- SERPINB9 (serpin family B member 9)
- SERPINI1 (serpin family I member 1)
- SH3GL3 (SH3 domain containing GRB2 like 3, endophilin A3)
- SHFL (shiftless antiviral inhibitor of ribosomal frameshifting)
- SIRT4 (sirtuin 4)
- SLC16A3 (solute carrier family 16 member 3)
- SLC17A7 (solute carrier family 17 member 7)
- SLC30A3 (solute carrier family 30 member 3)
- ST3GAL5 (ST3 beta-galactoside alpha-2,3-sialyltransferase 5)
- STXBP1 (syntaxin binding protein 1)
- SYNE3 (spectrin repeat containing nuclear envelope family member 3)
- SYT11 (synaptotagmin 11)
- TBXA2R (thromboxane A2 receptor)
- TMEM45A (transmembrane protein 45A)
- TMOD2 (tropomodulin 2)
- TNFAIP3 (TNF alpha induced protein 3)
- TXNIP (thioredoxin interacting protein)
- ULBP2 (UL16 binding protein 2)
- WDR19 (WD repeat domain 19)
- ZCCHC24 (zinc finger CCHC-type containing 24)
- ZDHHC11 (zDHHC palmitoyltransferase 11)
- ZNF10 (zinc finger protein 10)
- ZNF204P (zinc finger protein 204, pseudogene)

Decreased expression (100):
- ACKR3 (atypical chemokine receptor 3)
- ADNP (activity dependent neuroprotector homeobox)
- ADRA2C (adrenoceptor alpha 2C)
- AMIGO2 (adhesion molecule with Ig like domain 2)
- AP5S1 (adaptor related protein complex 5 subunit sigma 1)
- ARHGEF5 (Rho guanine nucleotide exchange factor 5)
- B9D2 (B9 domain containing 2)
- BRINP3 (BMP/retinoic acid inducible neural specific 3)
- CALHM2 (calcium homeostasis modulator family member 2)
- CBFA2T3 (CBFA2/RUNX1 partner transcriptional co-repressor 3)
- CCNO (cyclin O)
- CDK5RAP2 (CDK5 regulatory subunit associated protein 2)
- COIL (coilin)
- CTCF (CCCTC-binding factor)
- CXCL12 (C-X-C motif chemokine ligand 12)
- CYP20A1 (cytochrome P450 family 20 subfamily A member 1)
- DKK1 (dickkopf Wnt signaling pathway inhibitor 1)
- EFNA1 (ephrin A1)
- EGR3 (early growth response 3)
- EOGT (EGF domain specific O-linked N-acetylglucosamine transferase)
- ERMAP (erythroblast membrane associated protein (Scianna blood group))
- FAM30A (family with sequence similarity 30 member A)
- FJX1 (four-jointed box kinase 1)
- FOSL1 (FOS like 1, AP-1 transcription factor subunit)
- FOXA1 (forkhead box A1)
- FOXC1 (forkhead box C1)
- FOXD1 (forkhead box D1)
- GATA3 (GATA binding protein 3)
- GPR87 (G protein-coupled receptor 87)
- GTF2IRD1 (GTF2I repeat domain containing 1)
- INHBB (inhibin subunit beta B)
- IRS1 (insulin receptor substrate 1)
- IRX5 (iroquois homeobox 5)
- ITPKB (inositol-trisphosphate 3-kinase B)
- KEAP1 (kelch like ECH associated protein 1)
- LMNB1 (lamin B1)
- LRFN4 (leucine rich repeat and fibronectin type III domain containing 4)
- LTBR (lymphotoxin beta receptor)
- LUC7L2 (LUC7 like 2, pre-mRNA splicing factor)
- MCM9 (minichromosome maintenance 9 homologous recombination repair factor)
- MDM4 (MDM4 regulator of p53)
- MEPCE (methylphosphate capping enzyme)
- MID1IP1 (MID1 interacting protein 1)
- MSL1 (MSL complex subunit 1)
- MTHFS (methenyltetrahydrofolate synthetase)
- MTHFSD (methenyltetrahydrofolate synthetase domain containing)
- MYC (MYC proto-oncogene, bHLH transcription factor)
- NOD1 (nucleotide binding oligomerization domain containing 1)
- NRIP1 (nuclear receptor interacting protein 1)
- NSD1 (nuclear receptor binding SET domain protein 1)
- NUAK1 (NUAK family kinase 1)
- P2RY6 (pyrimidinergic receptor P2Y6)
- POGK (pogo transposable element derived with KRAB domain)
- PPAN (peter pan homolog)
- PRR15L (proline rich 15 like)
- RASGRP1 (RAS guanyl releasing protein 1)
- RBM23 (RNA binding motif protein 23)
- RPRD2 (regulation of nuclear pre-mRNA domain containing 2)
- SFMBT1 (Scm like with four mbt domains 1)
- SIDT1 (SID1 transmembrane family member 1)
- SLC6A14 (solute carrier family 6 member 14)
- SMYD5 (SMYD family member 5)
- SNHG20 (small nucleolar RNA host gene 20)
- SREK1 (splicing regulatory glutamic acid and lysine rich protein 1)
- SRSF4 (serine and arginine rich splicing factor 4)
- STC2 (stanniocalcin 2)
- SUV39H1 (SUV39H1 histone lysine methyltransferase)
- TAOK1 (TAO kinase 1)
- TBL1XR1 (TBL1X/Y related 1)
- TCERG1 (transcription elongation regulator 1)
- TFAP4 (transcription factor AP-4)
- THBD (thrombomodulin)
- TLCD3A (TLC domain containing 3A)
- TLK1 (tousled like kinase 1)
- TMEM268 (transmembrane protein 268)
- TNFRSF1A (TNF receptor superfamily member 1A)
- TNS3 (tensin 3)
- TOE1 (target of EGR1, exonuclease)
- TRIB3 (tribbles pseudokinase 3)
- TRIM16 (tripartite motif containing 16)
- TRIM8 (tripartite motif containing 8)
- TRPS1 (transcriptional repressor GATA binding 1)
- TSKU (tsukushi, small leucine rich proteoglycan)
- UBTF (upstream binding transcription factor)
- UBXN8 (UBX domain protein 8)
- XBP1 (X-box binding protein 1)
- YARS2 (tyrosyl-tRNA synthetase 2)
- YJU2 (YJU2 splicing factor homolog)
- ZBED1 (zinc finger BED-type containing 1)
- ZBTB1 (zinc finger and BTB domain containing 1)
- ZBTB22 (zinc finger and BTB domain containing 22)
- ZC3H4 (zinc finger CCCH-type containing 4)
- ZHX2 (zinc fingers and homeoboxes 2)
- ZIC1 (Zic family zinc finger 1)
- ZMIZ1 (zinc finger MIZ-type containing 1)
- ZNF282 (zinc finger protein 282)
- ZNF532 (zinc finger protein 532)
- ZNF573 (zinc finger protein 573)
- ZNF692 (zinc finger protein 692)
- ZNF747 (zinc finger protein 747)
